Tazarotene_A-427
Homo sapiens, Harmonizome dataset Tahoe Therapeutics Tahoe 100M Perturbation Atlas

Tazarotene perturbation in A-427 cell line (Tahoe Therapeutics)

Set type: drug perturbation
Association: gene-drug perturbation associations by differential expression of gene following drug perturbation
Measurement: gene expression by RNA-seq

Increased expression (100):
- NHSL1 (NHS like 1)
- ERO1A (endoplasmic reticulum oxidoreductase 1 alpha)
- PCBP2 (poly(rC) binding protein 2)
- PHLDA1 (pleckstrin homology like domain family A member 1)
- NDUFV2 (NADH:ubiquinone oxidoreductase core subunit V2)
- IMMP2L (inner mitochondrial membrane peptidase subunit 2)
- POTEF (POTE ankyrin domain family member F)
- ITCH (itchy E3 ubiquitin protein ligase)
- AREG (amphiregulin)
- SMC3 (structural maintenance of chromosomes 3)
- HMGA1 (high mobility group AT-hook 1)
- SREK1 (splicing regulatory glutamic acid and lysine rich protein 1)
- MBD5 (methyl-CpG binding domain protein 5)
- FOXM1 (forkhead box M1)
- RPS23 (ribosomal protein S23)
- AKAP13 (A-kinase anchoring protein 13)
- ATP5F1B (ATP synthase F1 subunit beta)
- KDM4C (lysine demethylase 4C)
- HMGA2 (high mobility group AT-hook 2)
- VMP1 (vacuole membrane protein 1)
- HDGF (heparin binding growth factor)
- TUBA1B (tubulin alpha 1b)
- CPOX (coproporphyrinogen oxidase)
- PRELID2 (PRELI domain containing 2)
- EEF1G (eukaryotic translation elongation factor 1 gamma)
- RRM2 (ribonucleotide reductase regulatory subunit M2)
- PHC3 (polyhomeotic homolog 3)
- LDHB (lactate dehydrogenase B)
- FOSL1 (FOS like 1, AP-1 transcription factor subunit)
- KDM2A (lysine demethylase 2A)
- DLGAP1 (DLG associated protein 1)
- MDM2 (MDM2 proto-oncogene)
- RPS26 (ribosomal protein S26)
- RPL21 (ribosomal protein L21)
- SESN2 (sestrin 2)
- TBK1 (TANK binding kinase 1)
- MSN (moesin)
- SDK1 (sidekick cell adhesion molecule 1)
- ADAR (adenosine deaminase RNA specific)
- RPS29 (ribosomal protein S29)
- MACF1 (microtubule actin crosslinking factor 1)
- EEF1A1 (eukaryotic translation elongation factor 1 alpha 1)
- MAP1LC3B (microtubule associated protein 1 light chain 3 beta)
- ASPH (aspartate beta-hydroxylase)
- TENT4A (terminal nucleotidyltransferase 4A)
- SSRP1 (structure specific recognition protein 1)
- ADAM17 (ADAM metallopeptidase domain 17)
- BABAM2 (BRISC and BRCA1 A complex member 2)
- UBA6 (ubiquitin like modifier activating enzyme 6)
- PNISR (PNN interacting serine and arginine rich protein)
- TPM3 (tropomyosin 3)
- RPL9 (ribosomal protein L9)
- TTLL3 (tubulin tyrosine ligase like 3)
- ZNF148 (zinc finger protein 148)
- RPS17 (ribosomal protein S17)
- ARHGEF12 (Rho guanine nucleotide exchange factor 12)
- CLDND1 (claudin domain containing 1)
- NR5A2 (nuclear receptor subfamily 5 group A member 2)
- ZNF652 (zinc finger protein 652)
- NFIA (nuclear factor I A)
- PITPNC1 (phosphatidylinositol transfer protein cytoplasmic 1)
- MCL1 (MCL1 apoptosis regulator, BCL2 family member)
- CAMKMT (calmodulin-lysine N-methyltransferase)
- KMT2D (lysine methyltransferase 2D)
- AGAP1 (ArfGAP with GTPase domain, ankyrin repeat and PH domain 1)
- MRPL3 (mitochondrial ribosomal protein L3)
- BNIP3 (BCL2 interacting protein 3)
- TAPBP (TAP binding protein)
- RAD52 (RAD52 DNA repair protein)
- PTPN12 (protein tyrosine phosphatase non-receptor type 12)
- EGR1 (early growth response 1)
- DENND5A (DENN domain containing 5A)
- POLR2B (RNA polymerase II subunit B)
- ECPAS (Ecm29 proteasome adaptor and scaffold)
- NCOR2 (nuclear receptor corepressor 2)
- RNPS1 (RNA binding protein with serine rich domain 1)
- PKM (pyruvate kinase M1/2)
- BTBD10 (BTB domain containing 10)
- FRMD5 (FERM domain containing 5)
- ZNF451 (zinc finger protein 451)
- CARMIL1 (capping protein regulator and myosin 1 linker 1)
- PTEN (phosphatase and tensin homolog)
- RPS13 (ribosomal protein S13)
- FEZ2 (fasciculation and elongation protein zeta 2)
- SPIRE1 (spire type actin nucleation factor 1)
- RPL37A (ribosomal protein L37a)
- PFN1 (profilin 1)
- CDK2AP2 (cyclin dependent kinase 2 associated protein 2)
- TMA7 (translation machinery associated 7 homolog)
- FTH1 (ferritin heavy chain 1)
- ATN1 (atrophin 1)
- FHIP1A (FHF complex subunit HOOK interacting protein 1A)
- RPL3 (ribosomal protein L3)
- KSR2 (kinase suppressor of ras 2)
- INTS6 (integrator complex subunit 6)
- ROBO1 (roundabout guidance receptor 1)
- KCNMB4 (potassium calcium-activated channel subfamily M regulatory beta subunit 4)
- CRYBG3 (crystallin beta-gamma domain containing 3)
- TIMP2 (TIMP metallopeptidase inhibitor 2)
- PRH1 (proline rich protein HaeIII subfamily 1)

Decreased expression (100):
- VIM (vimentin)
- SEMA3A (semaphorin 3A)
- PDE4D (phosphodiesterase 4D)
- NLGN1 (neuroligin 1)
- CELF2 (CUGBP Elav-like family member 2)
- HNRNPA2B1 (heterogeneous nuclear ribonucleoprotein A2/B1)
- PCDH7 (protocadherin 7)
- AHNAK (AHNAK nucleoprotein)
- NAP1L1 (nucleosome assembly protein 1 like 1)
- STARD4 (StAR related lipid transfer domain containing 4)
- SMURF2 (SMAD specific E3 ubiquitin protein ligase 2)
- TMSB10 (thymosin beta 10)
- DST (dystonin)
- MMP12 (matrix metallopeptidase 12)
- HSP90B1 (heat shock protein 90 beta family member 1)
- MYL12B (myosin light chain 12B)
- SLC38A2 (solute carrier family 38 member 2)
- DDX5 (DEAD-box helicase 5)
- ZNF804A (zinc finger protein 804A)
- RAB1A (RAB1A, member RAS oncogene family)
- YBX3 (Y-box binding protein 3)
- DLC1 (DLC1 Rho GTPase activating protein)
- ARL6IP1 (ARL6 interacting reticulophagy regulator 1)
- BIRC3 (baculoviral IAP repeat containing 3)
- HSPA5 (heat shock protein family A (Hsp70) member 5)
- TEAD1 (TEA domain transcription factor 1)
- KLF6 (KLF transcription factor 6)
- HNRNPU (heterogeneous nuclear ribonucleoprotein U)
- ERBIN (erbb2 interacting protein)
- SQSTM1 (sequestosome 1)
- CALM2 (calmodulin 2)
- PGK1 (phosphoglycerate kinase 1)
- TAF1D (TATA-box binding protein associated factor, RNA polymerase I subunit D)
- SLC7A11 (solute carrier family 7 member 11)
- RAB7A (RAB7A, member RAS oncogene family)
- BIRC6 (baculoviral IAP repeat containing 6)
- CANX (calnexin)
- NPM1 (nucleophosmin 1)
- AFF4 (ALF transcription elongation factor 4)
- ROBO2 (roundabout guidance receptor 2)
- TPI1 (triosephosphate isomerase 1)
- PABPC1 (poly(A) binding protein cytoplasmic 1)
- CXADR (CXADR cell adhesion molecule)
- HNRNPH1 (heterogeneous nuclear ribonucleoprotein H1)
- ADGRG6 (adhesion G protein-coupled receptor G6)
- ZNF217 (zinc finger protein 217)
- IGF2BP2 (insulin like growth factor 2 mRNA binding protein 2)
- CCND1 (cyclin D1)
- DHX36 (DEAH-box helicase 36)
- ARB2A (ARB2 cotranscriptional regulator A)
- TBL1XR1 (TBL1X/Y related 1)
- FBXO11 (F-box protein 11)
- LMO7 (LIM domain 7)
- RPL26 (ribosomal protein L26)
- ADIPOR2 (adiponectin receptor 2)
- TMEM123 (transmembrane protein 123)
- NUCKS1 (nuclear casein kinase and cyclin dependent kinase substrate 1)
- GJA1 (gap junction protein alpha 1)
- OSBPL8 (oxysterol binding protein like 8)
- ANKRD12 (ankyrin repeat domain 12)
- FUS (FUS DNA/RNA binding protein)
- NFAT5 (nuclear factor of activated T cells 5)
- PRKDC (protein kinase, DNA-activated, catalytic subunit)
- MYL12A (myosin light chain 12A)
- EDARADD (EDAR associated via death domain)
- RIMS2 (regulating synaptic membrane exocytosis 2)
- HDLBP (high density lipoprotein binding protein)
- SPAG9 (sperm associated antigen 9)
- ALDH1A1 (aldehyde dehydrogenase 1 family member A1)
- TPT1 (tumor protein, translationally-controlled 1)
- NABP1 (nucleic acid binding protein 1)
- ERBB4 (erb-b2 receptor tyrosine kinase 4)
- EIF1 (eukaryotic translation initiation factor 1)
- KDM3A (lysine demethylase 3A)
- NCAPD2 (non-SMC condensin I complex subunit D2)
- SERPINB2 (serpin family B member 2)
- RAD21 (RAD21 cohesin complex component)
- LOC112694756 (uncharaterized LOC112694756)
- EIF4A2 (eukaryotic translation initiation factor 4A2)
- PTMA (prothymosin alpha)
- CCDC47 (coiled-coil domain containing 47)
- POLR2A (RNA polymerase II subunit A)
- CUBN (cubilin)
- CLPTM1L (CLPTM1 like)
- RASAL2 (RAS protein activator like 2)
- MYPN (myopalladin)
- PTGES3 (prostaglandin E synthase 3)
- CDK6 (cyclin dependent kinase 6)
- PPP6R3 (protein phosphatase 6 regulatory subunit 3)
- MARCHF6 (membrane associated ring-CH-type finger 6)
- TMEM41B (transmembrane protein 41B)
- CMIP (c-Maf inducing protein)
- ANXA1 (annexin A1)
- ROCK2 (Rho associated coiled-coil containing protein kinase 2)
- SLC2A3 (solute carrier family 2 member 3)
- ECT2 (epithelial cell transforming 2)
- NIPBL (NIPBL cohesin loading factor)
- HSPD1 (heat shock protein family D (Hsp60) member 1)
- ITGB1 (integrin subunit beta 1)
- DCBLD2 (discoidin, CUB and LCCL domain containing 2)
